Organism: Homo sapiens
Source: Enrichr library L1000 Kinase and GPCR Perturbations
Set type: genes differentially expressed after knockdown, knockout, mutation or overexpression of the named gene
Resource: https://clue.io/

Up-regulated or higher (300):
ACAP1, ACKR2, ADCY8, AFDN, AGA, AIRE, AKAP8L, AKR1C4, ALPG, ALPI, AMPD3, ANO2, APBB2, APOBR, APOOL, ARAF, ARFRP1, ARHGAP33, ARHGEF28, ARR3, ASMT, ATP6V1D, ATPAF2, ATXN7L1, BICRAL,
BTBD7, BTN2A3P, BTRC, CAMK2A, CARS1, CBLB, CBX4, CCDC102B, CCDC181, CCDC87, CCL25, CCR4, CCR8, CD37, CD5L, CDH8, CDK8, CDS1, CEP152, CGA, CHERP, CHRNA6, CHRND, CLDN16, CLSTN3,
COL5A3, COMT, COQ6, CREBBP, CRY2, CSF2, CTLA4, CTNNBIP1, CYRIB, CYTH4, DCAF1, DCAF11, DCHS2, DCLK1, DMWD, DNAH17, DPF3, DRD1, EFNB1, EGLN2, EGOT, EIF1, ELSPBP1, EPHB6, EPS15L1,
ERBB3, ERBIN, ERC2-IT1, ESS2, ETNK2, ETV7, EXD3, EXOSC2, EYA3, FBXL18, FBXO21, FBXW10B, FGF6, FKBP1A, FKBP5, FLJ11292, FMO5, FNBP1, FRS2, FRY, GALK2, GAS1, GBX1, GGA1, GIT2,
GNG3, GPER1, GRB10, GRM3, GRPEL1, GSN-AS1, GSTM4, GTF3C4, GUF1, H2BC17, H3C10, H4C8, HCFC1, HCN4, HEXA, HK2, HLA-E, HOXB13, HSD11B2, HTR1E, HTRA1, HUWE1, IBA57, IGFBP5, IGH,
IKBKG, IL13, IL2RA, IL5RA, ING2, INO80D, IQSEC3, ITM2B, ITPR2, KCNAB2, KCNJ14, KCNQ3, KCTD13, KDELR1, KIAA1654, KIF1A, KLF17P1, KLK10, KLK8, KPNA6, KTN1, LIG3, LINC03124, LOC100131510, LOC100287590,
LOC100288594, MADCAM1, MAG, MAGEC1, MAGI1, MAP3K11, MBD2, MBTPS1, MCF2L, MCFD2, MGRN1, MINDY2, MOAP1, MRM3, MST1, MTHFR, MTMR14, MTNAP1, MVD, MVP, MYO15B, MYOM2, NAP1L4, NDUFB7, NELL2,
NFKB2, NOS2, NPFF, OGA, OLFM1, OR12D2, OR51E2, PAK2, PCDHA5, PDCD6, PGS1, PI4K2A, PILRB, PKD2L1, PLA2G12A, PLCB2, PNLIP, POMP, PPARGC1A, PPM1E, PPP1R2, PPP2R5C, PPP4R3A, PRB3, PRKAB2,
PRKAR1B, PRR5, PSMA2, PTMS, PTPN2, RAB31, RAB4B, RARRES2, RASSF7, RBBP9, RBL1, REG1CP, RIMS3, RPAIN, RPL17, RPS28, RPS8, SARDH, SCGN, SCNN1B, SEC14L4, SEC14L5, SEMA6D, SERTAD2, SETDB1,
SH3TC2, SLC1A4, SLC28A1, SLC2A6, SLC30A3, SLC38A10, SLC5A5, SLC7A11, SLCO1A2, SMAD3, SMIM7, SNX16, SOCS1, SON, SPAG11A, SPATA2, SPATA31C2, SPECC1L, SPG21, SPON1, SPP1, SSX5, STEEP1, STIM1, STRN,
STUM, SYP, TAS2R13, TBC1D22B, TBCC, TBX10, TBX6, TDRD1, TIMM17A, TLK2, TMEM151B, TMEM165, TMEM87A, TNF, TNFRSF9, TNR, TNS1, TPTE, TRAF3IP3, TRD, TRPM6, TRPV6, TUBAL3, TUBB2A, TUBB7P,
UBA7, UBE2N, UNC45A, USP22, UTF1, VCPIP1, VPS37A, VPS53, WAPL, WDR25, WDR7, WIPF2, YWHAH-AS1, ZBTB1, ZC3H11A, ZC3H3, ZC3H7B, ZDHHC3, ZFR2, ZIC4, ZNF10, ZNF165, ZNF334, ZNF76, ZNF839

Down-regulated or lower (300):
ABCB1, ABCF2, ABCG5, ABI3BP, ADAM30, AGGF1, AGO4, AIPL1, ALG6, ALLC, ALX4, AMH, ANKS1B, ANXA10, AR, ARSA, ASIP, ATAD3A, ATG4B, ATP5F1D, ATP5MC2, ATXN8OS, BAIAP2L2, BAK1, BARX2,
BDH1, BICD1, BIRC7, BMP3, BMP8B, BOP1, C1orf50, C2CD5, CAAP1, CADM4, CAMK4, CCDC33, CCDC93, CCL13, CCNF, CCNT2, CCR2, CD44, CD8B, CEND1, CEP162, CEP250, CHGB, CHRNA5, CHST10,
CIB2, CLDN18, CLEC4M, CMKLR2, CNGB3, CNOT9, COPS8, COX6C, CPNE1, CRHR2, CRYGC, CTCF, CTNNAL1, CYLC1, CYLC2, CZIB, DBH, DBR1, DHRS12, DHX38, DNAJB12, DOT1L, DRD2, DRICH1, EDC4,
EEF1A1, EIF2AK2, ELAVL4, EPM2A, ERP44, ETFDH, EXOSC4, FAM3A, FANCI, FANCL, FBXL15, FBXO5, FKBP10, FMO6P, FNDC8, GABRA6, GALNT1, GDAP2, GINS3, GLRA1, GMEB1, GNAS, GNRH1, GP6, GPC5,
GSPT1, GUCA1B, HCN2, HELLS, HIVEP2, HLA-DRB1, HMGB3P1, HOXD3, HOXD9, HPF1, HRH4, HSD17B1, ICMT, IFNA10, IFNA17, IFNA4, IL1RN, IL21, INE1, INKA2, IRAK3, IRGC, ITGB5, ITPKC, JPH2,
KCNA10, KCNIP1, KLHDC4, KLHL12, KRT83, L1TD1, LEPR, LGALS4, LOC100131825, LOC145678, LRCH1, LRRTM2, LSM14A, LYZ, LZTR1, MACROD1, MAK, MARCHF2, MATR3, MCM5, MED21, MEG3, MICAL1, MINAR1, MLX,
MNAT1, MNX1, MTHFSD, MTMR1, MTMR11, MYCN, MYH13, MYO19, NDUFS1, NELFCD, NKX6-1, NOP14-AS1, NPHP1, NR2F6, NSMCE4A, NUFIP1, NUP205, OGFOD3, OGFR, ONECUT1, OPRM1, OR1E1, OR7C1, OSGIN2, OTOR,
PAIP1, PCNA, PDGFB, PECR, PEX10, PFKL, PIGP, PIK3R2, PIN1P1, PKD1, PNLIPRP2, POFUT1, POLDIP2, POLR3F, POU3F3, POU6F1, PPCDC, PPFIA4, PPIH, PRDM14, PREB, PRKCA, PSAP, PSKH1, PSORS1C1,
PTGIS, PTPRS, PVT1, QTRT1, RALY, RANBP17, RANBP3, RBM48, RFPL3S, RIPOR1, RLBP1, RNF122, RNF32, RNF40, RNPS1, RPL13A, RPL3, RPL31, RPL39, RPL3L, RPL7A, RPS18, RPS23, RPS24, RPS6,
RPS6KC1, RSAD2, RSPH14, SAA3P, SAMD14, SCEL, SCLY, SDF4, SIRT5, SLC18A3, SLC22A7, SLC25A42, SLC35H1, SLC38A4, SLC5A6, SLC6A2, SLC6A4, SLIRP, SLIT2, SMARCA4, SMC3, SMC4, SNRPB, SNX6, SOX13,
SOX2, SPAG5, SPHK2, SPRR3, SRF, SRR, SRRT, STAMBPL1, STK24, SULT1C2, SYNGR3, TACR2, TAS2R14, TAS2R7, TCL6, TCOF1, TGFBRAP1, TLE1, TLL2, TMEM243, TMX2, TNPO2, TRAT1, TRMT61A, TRO,
TRPC4, TSSK1B, TYR, UBR7, USP47, WDCP, WDR4, WRAP73, XCR1, YAF2, ZBBX, ZCCHC14, ZFTA, ZNF174, ZNF200, ZNF205-AS1, ZNF221, ZNF235, ZNF337, ZNF443, ZNF484, ZNF529, ZNF613, ZNF711, ZSCAN9

Gene set: BCKDK knockdown 96h HT29
